Organism: Rattus norvegicus
Source: Enrichr library DrugMatrix
Set type: genes differentially expressed in rat or human cells and tissues after a compound
Resource: https://ntp.niehs.nih.gov/drugmatrix/

Up-regulated or higher (302):
Park7 Acss2 Atp6v0b Gadd45a Src Myh9 Dcxr Retsat Gnpnat1 Rbp1 Mpnd Ccl22 Txndc15 Ttc13 Pdia5 Eci3 Tuba1b Esd Pts Gch1 Ethe1 Ctsf Nupr1 Adi1 Smpdl3a
Plg Rcbtb2 Shfl Adtrp Slc4a4 Tgoln2 Son Snx5 Cth Foxa2 Golga7 Amacr Macrod1 Napa Ndufb5 Vmp1 Ephx1 Gjb1 Atp5f1d Cyp3a23-3a1 Fads1 Hoga1 Mpp1 Cela1 Inmt
Proc Slc25a30 Smpd1 Plbd2 As3mt Shmt2 Apoa1 Ppdpf Junb Rpl12 Brd2 Isg20l1 Pyroxd2 Chpt1 Smim14 Ubqln1 Hp Abcd3 Trib1 Plekhb1 Cox18 Pxmp2 Nipsnap3a Enpp1 Vegfa
Atp5po Kmo Nme2 Bcap31 Ivd Rpsa Znrf1 Pck1 Zfp36l1 Acadl Upb1 Atp5mc1 Ca5a Dpys Sdf4 Lyplal1 Timm13 Mrps16 Aspg Cfl1 Rps10 Lrp1 Dab2ip Cops9 Tagln2
Tmem205 Gda Mxd4 Ndufa10l1 Gstm1 Mdh2 Hhex Ak3 Enpp3 Eef2 Pemt Irf2bpl Tmem135 Atp5f1c Perp Wbp2 Ndfip1 Cpq Galm Mif Tmem53 Rrbp1 Hectd1 Ephx2 Slc22a1
Urod Cavin3 Cyp2a2 Ang Tprg1l Rmdn3 RGD1561181 Abhd2 Acaa2 Avpr1a Mtdh Mpst Stradb Acly Rbbp7 Kdelr1 Ebp Osgin1 Asic3 Sypl1 Serpina3m Nfe2l2 Hrg Spcs3 Ip6k1
P4hb Fads2 Trappc6a Myd88 Pigr Ctsc Grpel1 Cp Pex5 Gckr Nudt21 Trak1 Cd302 Selenof Nf1 Ndufs2 Ninj1 Pgrmc2 Acaa1b Irak1 Stt3b Fahd1 Pmvk Coro7 Ndufb10
Nherf1 Tmbim6 Cert1 Hmgn1 Sdhd Chka Enpp2 Pfdn1 Prelid1 Rab11b Ptgr1 Os9 Fabp7 Decr1 Pfkfb1 Rcl1 Yif1a Akap8l Dhtkd1 Slc25a25 Socs2 Cdc50a Glul Serpina3n Mpc1
Cebpa Apoc1 Cideb Pnrc1 Acox1 Helz2 Atraid Ehhadh Hsd3b7 Rnf19a Dhrs3 Lamp2 Diaph1 Araf Wbp1l Lhpp Ccs Fam91a1 Lamtor2 Cyp1a2 Pon2 Ldha Rida Clpx Crem
Lman1 Comt Secisbp2l Fbp1 Insig2 Cxxc5 Rarres2 Rdh7 Ncln Rps11 Gamt Hacl1 Ssr2 Cmtr1 Fah Ebpl Nsdhl Abcc2 Kynu Srd5a1 Pdk4 Hsd17b2 Med23 Tcea3 Cdv3l1
Slc22a18 Tm9sf4 Srsf5 Rpl6 Plpp3 Oas1k Slc10a1 Litaf Ltbp4 LOC366772 Fabp1 Echdc2 Tmem254 C10h5orf15 Cyp3a18 Cd14 Notch2 Agt Ugt2b15 Rac1 Gsta2 LOC100125365 Slc38a4 Cyp2f4 Atp5mf
Carhsp1 Sdhb Herpud1 Ergic1 Mst1 Cyp4f6 Cmc1 Magt1 Nfib Mbl1 Net1 Acsl1 Lipc Hdac1 Akap4 Pgm1 Marchf6 Ldhal1 Azgp1 Cox5a RGD1564906 Abhd14b Apoe Cmbl Vkorc1
Icam1 Osbpl9

Down-regulated or lower (298):
Aamdc, Abcb11, Abcc6, Acadvl, Acox2, Acp2, Acsl4, Actl6a, Acy1, Adamts1, Adh1c, Adhfe1, Adipor2, Adora3, Ahcy, Aif1, Akr1c14, Akr1d1, Alas2, Alb, Aldh3a2, Anapc11, Aox1, Apcs, Aph1a,
Apoa2, Apoa5, Arl6ip5, Asgr1, Tat, Atp1b1, Atp5f1a, Atp5mc3, Atp5pb, Bckdhb, Bola1, Bri3, Btf3, Bzw1, C1qa, C1qbp, C1qc, C3, C4bpa, C9, Ca3, Cbs, Ccl6, Ccz1, Cdh1,
Cdo1, Ces1c, Cisd1, Clk4, Cops4, Cox7b, Cpb2, Cpn1, Crot, Csad, Cul3, Cxcl12, Cyb5a, Cycs, Cyp2c11, Cyp2c22, Cyp2c6, Cyp2e1, Cyp51, Cyp7a1, Ddc, Ddx6, Dgat2, Uox, Dnpep,
Dstn, Dus1l, Eef1b2, Ehd1, Eif3g, Eif4e, Emc10, Etfb, Fam98a, Fbxo9, Fcna, Fmo1, Ftcd, Fth1, G0s2, G6pc1, Gbe1, Gc, Glod5, Glyatl2, Gnb1, Gne, Gnmt, Gsta3, Gstt3,
Haao, Hadh, Hao2, Hmga2, Hnrnpk, HSD3B, Hspa5, Hspa8, Hspb8, Hspe1, Ibsp, Ifrd1, Il6st, Immt, Inhbe, Irf9, Isca2, Itih3, Itih4, Kat2b, Kdelr2, Pnp, Klkb1, Kti12, Lamp1,
Lamtor4, Lcat, Lmbrd1, LOC685548, Mag, Manf, Map2k5, Mat1a, Mat2b, Mgat2, Mgat4b, Mgmt, Mgst1, Mrpl14, Mrpl28, Mrps12, Mrps33, Mrps5, Mrps7, Msmo1, Msrb1, Mtarc1, Mtarc2, Mvk, Nae1,
Ndufa5, Ndufb11, Ndufb2, Ndufb7, Ndufb8, Ndufs7, Nedd8, Nit1, Nlgn2, Nme3, Npc2, Nptxr, Nr1h3, Nr1h4, Nrep, Orm1, Ostf1, Pacc1, Pah, Pccb, Pdia3, Pdia4, Pecr, Pgam1, Pgap6,
Pgrmc1, Phb2, Pitpnb, Pkdcc, Pkig, Plac8, Pmpca, Polg2, Polr2i, Pon1, Popdc2, Ppa1, Ppp1r3c, Prdx1, Prdx4, Prkd3, Prph, Prps1, Psma2, Psma5, Psmb10, Psmb3, Psmb4, Psmb7, Psmc2,
Psme1, Psme2, Psme4, Rab11a, Rab29, Rab5if, Ran, Rbis, Rdh16, RGD1309362, Rnase4, Rnf139, Rpl10, Rpl23, Rpl32, Rpl39, Rps17, Rps19, Rps20, Rps3a, Rps5, Rps6, Rps8, RT1-Da, Rtcb,
Samm50, Sar1b, Sc5d, Sdc2, Sdcbp, Sec11a, Selenop, Selenow, Serp1, Serpina10, Serpina11, Serpina3c, Serpind1, Serping1, Slc25a3, Slc31a2, Slc37a4, Slc38a3, Slco2b1, Smad5, Snrnp25, Snw1, Sod1, Sparc, Spp2,
Sptbn1, Srrm2, Ssna1, Stac3, Stard10, Stat2, Stbd1, Sts, Sub1, Sult1a1, Sult1e1, Sult2a1, Swi5, Tacr1, Taf11, Tbca, Tcp1, Thada, Thap3, Timm10, Timm8a1, Tm4sf4, Tm9sf2, Tmed2, Tmed7,
Tmed9, Tmem223, Tmpo, Tnf, Tnfsf12, Tpt1, Tsc22d1, Tsku, Tst, Tubb4b, Txn1, Txnip, Tyrobp, Uba2, Ubl4a, Ugdh, Ugp2, Use1, Vdac2, Vdac3, Vps51, Wfdc2, Yrdc

Gene set: Catechol-195 mg/kg in Saline-Rat-Liver-5d
